# CH25H

Organism: Homo sapiens
Source: Harmonizome dataset LINCS L1000 CMAP CRISPR Knockout Consensus Signatures
Set type: gene perturbation
Association: gene-gene associations by differential expression of gene A following perturbation of gene B
Measurement: gene expression by L1000 assay

cholesterol 25-hydroxylase. This is an intronless gene that is involved in cholesterol and lipid metabolism. The encoded protein is a membrane protein and contains clusters of histidine residues essential for catalytic activity. Unlike most other sterol hydroxylases, this enzyme is a member of a small family of enzymes that utilize diiron cofactors to catalyze the hydroxylation of hydrophobic substrates. [provided by RefSeq, Jul 2008] (NCBI Entrez Gene Database, 9023)

Increased expression (250):
CXCL10, HOPX, IFI44L, EGR2, CD40, KRT17, INHBB, A2M, CXCL11, CHAC1, HERPUD1, IFIT1, SFN, CHN1, GNAS, CXCR4, ADO, C1QB, CCL8, AMH, COL15A1, CADM1, TXLNA, MX1, RGCC,
KCNK3, KRT14, DNAJA3, AMIGO2, C1QA, MAP7, MMP2, COL4A6, ANOS1, SOWAHC, CXCL9, RSAD2, ISG15, TENT4A, TFRC, VPS72, IFI44, COL4A5, ARPP19, CD14, S100A2, STAT3, CALML5, CA2, KRT16,
GBP1, OAS3, REEP1, CXCL13, GABRE, CD163, CD55, IFIT3, CCDC86, RRAGA, SFTPB, VSIG4, SNAI2, AIM2, RUNX3, GARS1, TRIB3, RPL10, TACSTD2, WWC3, IFI6, HS2ST1, COL7A1, IGFBP1, MCL1,
CLEC2B, TGFBI, PAFAH1B1, HOXB6, GBP2, LITAF, BTBD3, ACTB, PLK1, HMGCS1, HNMT, H2BC12, KRT1, LYRM2, LPCAT1, RNASE1, SERPINB5, FZD2, MAEA, PDZD2, MAPK6, CCR1, CNPY3, NIT1, AMDHD2,
F13A1, SNX10, COPA, EGR1, LYPD3, PDCD6, FABP5, RIN2, TUFT1, IL13RA2, MAPK1, ASS1, CCL4, DSP, HSPA1A, RAB38, ILF2, PEG10, TDO2, TAGLN2, KLF6, ENTPD1, PCK1, ENSA, GLA,
SHC1, FASTKD3, ADGRF5, SLC6A8, TNFSF10, DEGS1, SYNM, SPRY1, CALML3, GNA11, TCTA, ENPP2, ABCG1, SERPING1, MYO1D, COL4A2, XPO7, CD99, PDE3B, SAMSN1, PRKAR1A, FCER2, LAPTM4B, RAB7A, MET,
TES, GSTT1, OAS2, ORC1, CLGN, FGL2, UBAP2L, ISCA1, MTRR, TGFBR3, EPB41L3, ADAR, LAMB3, SOX9, GRB7, PHACTR2, LGR4, TARS1, NXN, FGFR2, AHNAK2, LDLR, TFAP2A, SLCO4A1, TMEM185B,
MKNK1, ARNT2, PMF1, TPH1, PYGL, SKIC2, FN1, SEPTIN2, TFAP2C, DUSP2, ABCC10, PLXNA1, PHF10, HOXD1, PAEP, RPS4Y1, OASL, N4BP1, TMEM165, RTL8A, MAN2A1, PLEK2, DDX3X, SRSF1, DUSP11,
L1CAM, PDLIM1, DSG1, AGRN, DENND1B, SMCHD1, SKP2, LUM, ELP1, EXOC3, CDIPT, PTPRC, NDNF, SLIT2, TENT5A, CTSK, MRPL9, SGPL1, FANCL, ID2, TBL1X, CFH, USP34, B4GALT3, RNF34,
SCRG1, NDUFB6, CHN2, PEA15, NVL, CAMK2N1, INPP5A, GPR87, HEXA, PERP, IVNS1ABP, ZNF711, ATF4, SH3GLB1, PPIC, HOXB7, NBPF10, NDUFS2, UBR4, MAGEA4, LIMK2, FLAD1, PPL, DENND4C, KANK2

Decreased expression (248):
ALCAM, ADD3, LTF, LCN2, CXCL12, AKAP12, FAM171A1, MYB, SYT1, TCN1, MAL, RGS4, TMT1A, HSPB1, CEMIP, WFDC2, PRKAR2B, BIN1, CLEC11A, CCL20, CDH2, PITX3, RCAN1, BEX1, PAN2,
CXCL8, DPEP1, SLC4A4, SNCA, UGT2B28, MT1E, RARRES1, AZGP1, SPRED2, TSPYL5, CFB, LOXL1, KCNJ16, AOC1, SLC15A2, SRPX, TNFAIP3, GLDC, FABP7, TNNT1, CRYAB, PDP1, KLF2, LEFTY1, S100A8,
ICAM2, SPARC, PCYOX1L, SERPINE2, EIF5A, ASCL1, CCN2, DCXR, ZBTB18, CARMIL1, IL2RG, ERAP2, LRRC17, PLAUR, MT1H, STEAP1, DEFA4, MT1G, MT1X, LTBP1, MMP1, PADI2, TMEM47, SLC16A4, NR2F2,
CSGALNACT1, ARPC1B, SLC2A3, CSTA, FHL1, ZNF423, ADIRF, SERPINB2, MT1F, SFRP1, MPO, SFRP4, HMGA1, CAPN1, TPM2, IFITM2, ROBO1, GYPC, RASGRP1, SCNN1A, TBC1D4, CFI, AZU1, PNMA2, TFPI2,
AGTR1, MT1HL1, BPI, SMAGP, SLC44A4, SNHG32, FLOT2, ARHGEF6, NPY, SYNE3, CD74, CALB1, GNAI1, S100A9, ELANE, ERBB4, ACAT2, PENK, LYN, CTSG, STXBP2, COQ8A, AMACR, CD9, SELL,
GPX1, NID2, BTF3P11, NMRK1, GDF15, TFF1, HTRA1, NT5E, SORBS2, AHCY, CCDC81, TARP, CDH6, NEBL, AEBP1, NRN1, RNASE3, FAR2, NUDT9, IGFBP6, DNTT, TNFSF13, RIPOR2, ATP10B, PRG2,
RELN, METRN, BSPRY, MYL6B, SPRR3, PF4, COL6A3, CNTN1, SYNE1, AK5, CAMP, MMP9, ID4, FOLR1, ABCC4, MT1M, NQO1, CXCL1, TSPAN1, DACH1, GBE1, MAMLD1, COBL, ANPEP, MSMB,
LPXN, DOK5, THBS4, GLUD1, BTK, PTK2B, PLPBP, MUC1, PARM1, BGN, CYBA, KRT19, NPC2, CTSD, ANKRD6, ARHGAP29, SERHL2, HNRNPL, BAX, GPSM3, GFPT2, CXCL3, ITGA4, NDRG1, RNF167,
CLDN10, NDRG2, CDH1, CASP2, IPO13, TNNC1, OPHN1, VCAN, DDIT4, RNASE2, PABPC4, ZFPM2, ADAM10, IL6ST, FGFR4, LZTS3, SF3A2, PTPRN2, CYRIA, GRINA, DACT1, S100P, PTGES, OLFM4, GALNT6,
ACAA1, CST7, ATP5MC2, AOX1, F3, TTC19, C1orf54, RAB15, IMPDH2, IGFBP5, GPRC5A, RNF144A, ARHGAP26, ITGA5, CMPK1, AHNAK, RGS10, GAS1, E2F2, HIVEP2, MDK, CST3, PCCA

Link: https://ncbi.nlm.nih.gov/gene/9023
